Gene list: Tbk1 Ripk1-Driven Apoptosis Aging GSE116613 1
Species: Mus musculus
Database: Enrichr library RNAseq Automatic GEO Signatures Mouse
Study: GSE116613
Set type: genes differentially expressed between conditions of a GEO RNA-seq study

Up-regulated or higher (250):
2810025M15Rik, 3830403N18Rik, Aars1, Abca1, Abracl, Akr1b8, Anapc15, Ankrd33b, Aoah, Apip, Asap2, Asns, Atg4c, Atp5me, Atp5mg, Atp5mj, Atp5mk, Atp5pf, Atp6-ps, Bcl2a1d, Bclaf1, Bclaf3, Bmpr1a, Bnip3l-ps, Bod1l,
C1qa, C2cd3, Carhsp1, Cars1, Ccdc22, Ccr1, Cd14, Cd86, Cdkn1a, Cenpa, Cenpf, Cenpi, Cfap418, Cgnl1, Chst11, Cisd1, Ckap2, Cldn12, Cnih4, Cnn2, Copg2, Coq10b, Coro1a, Cotl1, Cox6c,
Cox7b, Coxfa4, Crem, Crot, Cstpp1, Ctla2b, Cwc27, Cxcl14, Cystm1, Cytip, Dcstamp, Dlg1, Dlgap5, Dmac2l, Dnajb9, Dnajc1, Dnajc12, Dnajc3, Dock5, Dynlt3, Eif1, Enpp4, Epb41l5, Ephb6, Exosc9,
Fam133b, Fcna, Fhad1, Flna, Folr2, Gclc, Gcsh, Ghitm, Glrx, Gm10179, Gm12070, Gm14295, Gm14419, Gm14444, Gm15387, Gm16867, Gm18588, Gm29216, Gm43540, Gm6710, Gm7353, Gng4, Golm1, Golph3l, Gpcpd1,
Gpd2, Gpt2, Gss, Gsta4, Gstm5, H1f2, H2-Ob, H2az1, H2bc4, H3c14, H4c9, Haghl, Hbp1, Hilpda, HIST1H2AP, Hmgn5, Ift74, Ikbkg, Il1rn, Immp1l, Impa1, Rif1, Itpa, Lmbr1, Lpin2,
Ltap1, Lxn, Mad2l1, Mars1, Mcm8, Mpc1, Mpc2, mt-Co3, mt-Cytb, mt-Nd1, mt-Nd3, Mterf1b, Mthfd1l, Mxi1, Myo9a, Myom1, Nadsyn1, Nav3, Ncapg, Nedd4l, Ninl, Nme1, Nrm, Nuak2, Nudt21,
Nxt2, Odc1, Osbp2, Osm, Oxr1, Paip2, Pbk, Pclaf, Pde4d, Pdk3, Pex12, Pf4, Phgdh, Phospho2, Pitpnc1, Plk4, Pls3, Ppm1l, Prdx1, Psat1, Psmb5, Ptpn4, Qpct, Ran, Rassf3,
Rbm41, Rcan1, Rev3l, Rfk, Rgs1, Rhod, Rmnd5a, Rnaset2b, RP23-220F20.2, RP24-364D22.5, Rpl30, Rpl38, Rpl39, Rps12l1, Rps29, Rrm1, Sdc1, Serpinb6b, Serpinb9, Sh3bgrl2, Siva1, Slc23a2, Slc39a3, Slc46a1, Slc67a2,
Slc7a11, Slc7a2, Slc9a6, Smc2, Sox4, Spc25, Srek1ip1, Srsf3, Srxn1, Stap1, Stx6, Suco, Sulf2, Svip, Taf7, Tbce, Tbp, Tes, Tgoln1, Them4, Thoc1, Tm2d1, Tm9sf3, Tmem132a, Tmem167,
Tmem41b, Tmsb4x, Tnfrsf26, Tpcn2, Tpm4, Tpt1, Trappc2, Treml4, Trmo, Trp53inp1, Trub2, Tspan13, Ttll4, Tusc3, Ube2d-ps, Ublcp1, Ulk4, Uqcrb, Wdr35, Wdr44, Zfp354a, Zfp560, Zfp958, Zkscan1, Zwint

Down-regulated or lower (250):
9930111J21Rik1, Abcb1b, Abcc5, Acss1, Adgrg1, Adra1a, AIM1, Aldoc, Alms1, Angptl2, Ankrd13d, Ap1b1, Arl8a, Asb10, Asb6, Atad3a, Atp13a2, Atp6v0c-ps2, Axl, B4galt5, Cactin, Camk1, Camk2d, Capn15, Capn2,
Ccl4, Ccsap, Cd109, Cd244a, Cdca7, Cdk6, Celf1, Celf2, Cers5, Chd3, Ckb, Cln6, Cluh, Cnn3, Col4a5, Coro2a, Cpe, Csk, Csrp1, Cysltr1, Dbndd2, Dclre1a, Ddx11, Deaf1, Deptor,
Dhx32, Dpysl2, Dse, Dtx3l, Dync2h1, Eng, Entpd1, Entr1, Entrep3, Ep300, Epn1, Esyt1, Etv3, Ezr, Fam219a, Fam53c, Fblim1, Fcrl1, Fkbp1a, Fkbp1b, Flot1, Fmnl3, Fnbp1, Foxn3, Fpgs,
Fscn1, Galnt11, Galnt2, Gbp6, Get4, Gm10257, Gm19680, Gnb2, Gns, Gpatch3, Gpm6a, Gpr155, Gsn, H2-M3, Hck, Hectd3, Herpud2, Hes6, Hgs, Hook2, Hp, Hpse, Hs2st1, Icam1, Ifi203,
Il12rb2, Il6st, Il7r, Ing5, Inppl1, Ipo13, Iqgap2, Itgal, Jade2, Kank2, Kcnn4, Klf10, Lair1, Lrrc45, Lrrc58, Lrrc8c, Ly9, Map3k20, Map3k8, Map7d1, Mapkapk3, Mau2, Mbd2, Mcoln1, Mcoln2,
Mctp1, Meis2, Mettl25b, Mfge8, Mical1, Mid1, Mknk1, Mkrn1, Mmp14, Mndal, Mtmr4, Mto1, Myo1g, Myo5a, Myof, Ndrg1, Ndst1, Niban1, Nisch, Nlrc5, Nnat, Noc3l, Nod1, Nod2, Myc,
Nol9, Nop56, Nrep, Nrp2, Nsun2, Nxpe5, Osbpl11, Osbpl8, Otulinl, Pacsin2, Parg, Pdcd11, Pdgfc, Pdrg1, Peg3, Pgs1, Pianp, Piezo1, Pira2, Pirb, Pja1, Pkn1, Plekhm1, Plxna2, Plxnc1,
Plxnd1, Ppp1r12c, Ppp1r9b, Prkcd, Prkch, Psme2b, Ptpn1, Ptpn7, Rab33b, Rac1, Ralgds, Rap2b, Rapsn, Rasa4, Rbms1, Rgl1, Rin3, Rnasel, Rnf145, Rnf213, Rnpc3, Rtn4rl1, S100a4, S100a6, Sart3,
Sec24a, Sec24b, Septin8, Setdb1, Sgms1, Sgsh, Sh3bp1, Sh3bp5l, Sirpa, Sirpb1c, Slamf7, Slc25a24, Slc35b3, Snx24, Snx27, Socs3, Sp110, Srm, Ssbp4, St3gal1, Steap3, Susd6, Tap1, Tbk1, Tbl1x,
Telo2, Themis2, Timm44, Tle3, Tmem191, Tmod1, Top3a, Tox2, Trim14, Trim47, Tspan17, Tusc2, Vapb, Vcpkmt, Vezt, Vps16, Zbtb2, Zc3h18, Zc3h3, Zfp335, Zfp451, Zfp467, Zfp619, Zfp622, Zfp747l1
